Gene list: Genes Up-Regulated In HD Markers In Human Caudate Nucleus (HG-U133B) E-AFMX-6
Species: Mus musculus
Database: Enrichr library HDSigDB Mouse 2021
Study: E-AFMX-6
Set type: gene signatures collected for Huntington's disease research
Resource: https://www.hdinhd.org/

Genes (319):
Acacb, Ackr3, Adamtsl3, Adgra3, Adm, Aebp1, Aff1, Agbl2, Agt, Ahcyl1, Ahnak, Ak1, Aldh4a1, Angpt1, Ankhd1, Anxa1, Anxa2, Aplnr, Aqp1, Aqp4, Arhgap5, Arhgef40, Ascl1, Azgp1, Baz1a,
Bbox1, Bcl2, Bcl6, C1qa, C1qb, C3, C4b, Cald1, Cast, Cav1, Cbfb, Ccn1, Cd163, Cd44, Cdc14b, Cdh19, Cdkn1c, Cebpd, Cep350, Cetn3, Ckap4, Clk1, Clmn, Clu, Cmtm6,
Col4a5, Col6a2, Cotl1, Cp, Cpne3, Csgalnact1, Csrp1, Csrp2, Ctbp2, Ctsh, Cxcl12, Cxcl3, Cxcr4, Daam1, Ddit4, Ddr2, Depp1, Dera, Dlg5, Dpy19l4, Dpyd, Dse, Dtna, Ecm2, Efemp1,
Efhc1, Efhd1, Eif4ebp3, Emp1, Emp3, Emx2, Enah, Erbb2, Erbin, Erlin2, Ezr, Fabp5, Fads1, Fam107a, Fgf2, Fgfr1, Fnbp1, Foxn3, Fzd5, Fzd8, G0s2, Garre1, Gbp2b, Gem, Gfap,
Gja1, Gmnn, Gmpr, Gnai3, Gng12, Golim4, Gramd1c, H2aj, Hcls1, Hdac1, Heph, Herc6, Hmg20b, Hmgb2, Homer3, Hsdl2, Hspa1a, Hspa1b, Hspb1, Hspb8, Icam2, Id1, Id2, Id3, Id4,
Ier5, Ifitm1, Ifitm2, Ifrd1, Igsf1, Il13ra1, Il17rb, Il1rl1, Inhbb, Irf7, Itga6, Itgb4, Itgb8, Itpkb, Itpr2, Itprid2, Kank2, Kcnn2, Klf2, Klf4, Lamp2, Lbr, Lcat, Ldlr, Lgals3,
Limk2, Lrp2bp, Lrp4, Lrrc1, Ltbp3, Ltf, Mafb, Maff, Man2a1, Map4, Map4k4, Map4k5, Marchf3, Marchf8, Matn2, Mcm5, Mknk2, Mns1, Mthfd2, Mybpc1, Mylk, Mylk3, Myot, N4bp2l2, Nab1,
Nacc2, Neat1, Nek7, Nfib, Nfkbia, Nmt1, Notch2, Npl, Nr2f1, Nr2f2, Nt5dc2, Nupr1, Nxt2, Osbpl11, P2rx7, P4ha2, Pak2, Palld, Papss2, Pax6, Pcsk5, Pde4dip, Pdlim2, Pdlim4, Pecam1,
Pidd1, Piezo2, Plce1, Plin1, Plod2, Plscr4, Pltp, Plxnb2, Pmp2, Ppfia1, Prdx6, Prkd3, Prkx, Prpf40a, Psrc1, Ptbp1, Ptprc, Ptprk, Pxdc1, Rab13, Rab29, Rapgef3, Rarres2, Rasl12, Rbm6,
Rbpj, Recql, Rftn1, Rgs1, Rhobtb3, Rin2, Rnase4, Rreb1, Ryr1, S100a11, S100a6, Safb2, Sap30bp, Scaf11, Sdc4, Selenbp1, Sema6a, Septin10, Serping1, Sf1, Sh3bp4, Slc14a1, Slc44a1, Slc5a3, Slco3a1,
Slco4a1, Smc1a, Snap23, Snx7, Spag1, Spag6l, Spag9, Sparc, Spen, Srpx, Sspn, St18, Stag2, Stk3, Sulf1, Swap70, Sync, Syncrip, Syne3, Synj2, Syt17, Tagln, Tax1bp3, Tcf4, Tcf7l2,
Tfeb, Tgfbr3, Tgif1, Timp1, Tjp2, Tmem123, Tmem144, Tmem176b, Tmem255a, Tmx1, Tnc, Tnpo1, Tns1, Tob1, Tob2, Tpm2, Tpst2, Tra2a, Trip6, Trpm3, Tspan6, Tspo, Tst, Txnip, Ubxn7,
Uri1, Vamp5, Vcam1, Vcan, Vezf1, Vwf, Wls, Wwtr1, Yap1, Ybx3, Yes1, Zbbx, Zbtb16, Zbtb20, Zc3hav1, Zcchc24, Zeb2, Zfp36l1, Zfp36l2
